Organism: Homo sapiens
Source: Enrichr library RNAseq Automatic GEO Signatures Human
Set type: genes differentially expressed between conditions of a GEO RNA-seq study

Up-regulated or higher (250):
ABAT, ABCD3, ACAD11, ACTB, ACTR1A, ADAMTS9, ADIPOR2, AIFM1, AK4, AL513122.2, ALDH4A1, ANXA2, ANXA9, AP000769.1, ARF3, ARHGAP18, ARPC2, ATOX1, ATP13A2, ATP2A3, ATP5F1A, ATP6V0E1, ATP6V0E2, BAG3, BCAP31,
BCAR1, BDH1, BID, BIRC6, BLTP2, BSCL2, C12orf75, CA12, CACNA1H, CACNG4, CALM1, CAPZB, CCDC78, CCND1, CCND3, CCT7, CD47, CD59, CDH1, CDH3, CDK5, CES4A, CHPF, CLEC3A, CLU,
COL12A1, CSRP1, CSTB, DBN1, DBNDD1, DCAF6, DCTPP1, DDR1, DHCR24, DNAJA1, DNASE1L1, DOCK8, DPP3, DSTN, DYNLL1, DYNLT3, EFR3B, EHD1, EIF4G3, ELOVL1, ENPP5, EPPK1, FAM25A, FAM86HP, FAT1,
FGFRL1, FHOD1, FLNA, FOCAD, FSTL3, FUT8, G6PD, GAN, GLA, GPRC5A, GPRIN1, GRN, GSN, GSTM3, GTF2IP4, HIPK2, HR, HSP90AB1, HSPA4, HSPA8, HSPB8, HSPH1, HTT, IDS, ITGB5,
ITGB6, IVD, KIAA0513, KIF3C, KIFC2, KLHL5, KRT15, KRT18, KRT19, KRT8, KRT80, L1CAM, LACTB, LASP1, LDHA, LDOC1, LGALS3BP, LIMK1, LIPA, LIPH, LPCAT1, LRBA, LRP8, LXN, LYPLA2,
MACC1, MAGED1, MAGED2, MALRD1, MANEAL, MAP6D1, MARCKSL1, MATN2, MBOAT1, MBOAT7, MCCC2, MEAK7, MFSD1, MGAT5, MICA, MICB, MMP24OS, MPZL2, MSRB1, MUC20, MYL6, NBPF20, NCKAP5L, NCS1, NECAB1,
NEK6, NFS1, NKAIN1, NPY1R, NT5E, NUDT16L1, OPTN, OSGIN1, OST4, PAPSS2, PARD6B, PCDHA11, PCSK6, PDGFB, PEBP1, PFKFB3, PHLDA1, PHLDA2, PHTF1, PIK3R1, PIK3R2, PIK3R3, PIP4K2C, PKM, PLBD2,
PLEKHB1, PLK2, PLXNA4, PMEPA1, PPIC, PPL, PPM1G, PRDX1, PRMT6, PRPS1, PRR13, PSMD1, PXDN, QPRT, RAB29, RAB31, RABAC1, REEP6, RET, RHOC, RHOD, RP11-295K3.1, RPA1, RPS26, RSPH1,
RSRC1, RTL8C, RTN4, S100A10, S100A16, SCD5, SCUBE2, SDK2, SEMA3C, SERPINA3, SEZ6L2, SFXN5, SH3BGRL, SH3BGRL3, SLC16A2, SLC35C1, SLC39A8, SLC5A6, SLC9A7, SPR, STC1, STC2, STS, SUMF1, SYTL5,
TACSTD2, TAX1BP3, TIMP1, TM7SF2, TMEM132A, TMEM164, TMEM64, TMSB10, TNFRSF12A, TNFRSF21, TOM1L2, TUBA1A, TUBB3, UBL5, UCP2, UGDH, UNC13D, UPK2, WDR26, YPEL5, ZDHHC24, ZDHHC9, ZHX3, ZNG1E, ZYX

Down-regulated or lower (250):
CLGN, ARHGAP11B, THRB, HJURP, CKAP5, TTK, H1-10, ANP32E, NCAPG, SMARCD2, SPC25, TICRR, WARS1, CCNB2, PSIP1, TRIB3, CDKN1B, HAUS4, STAG1, PLEKHH2, AMIGO2, TSC22D3, SPDL1, TMEM39A, ATP2C2,
KIF20A, H2BC5, ASS1, KPNA2, AC013461.1, PPP2R5D, AURKA, CDT1, SIPA1L2, STIL, BUB1, STMN1, TROAP, TACC3, MND1, PRIM1, H2AC25, HNRNPR, TCEA1, MYBL2, SLC1A5, NUPR1, FOXM1, KIF11, NEURL1B,
ESRP1, CABLES1, MTHFD2, NEK2, SMTN, SARS1, SGO2, H1-0, DDB2, PPM1E, RBMX, DDIT3, EZH2, HNRNPH3, HMGB2, NCAPH, DAZAP1, SNRPA, NCAPD2, CENPF, PHGDH, SLC25A36, TBC1D31, KIF15, CDCA8,
SMC3, KIF14, KIFC1, MIA2, GNL1, PAN2, TSKU, SEPHS1, RAD21, TMPO, CD55, PIF1, CCP110, MT2A, KIF18A, RCN1, KNSTRN, XPOT, EIF1, UBE2S, BARD1, CDCA5, CCNF, EIF4EBP1, PBK,
SSRP1, ISY1, SKA2, ALDH3B2, CDK2AP2, HMGN2, GRK2, H2AX, SAPCD2, LMNB1, TPX2, CLIC4, FBXO5, RUMY3, PLK1, PHF2P2, ECT2, IARS1, CTCF, HMMR, TYMS, FLOT1, DLGAP5, CEBPB, HNRNPUL1,
H3-3B, HMGB1, SLC1A4, RACGAP1, BIRC5, ATP8B1, SNHG32, GNA13, SOX2, RBCK1, DEPDC1B, LONP1, PPM1K, CKAP2L, CENPE, CASC3, BUB3, RUMY1, HIRIP3, RUMY4, KIF23, FN1, PRR11, MAD2L1, NUCKS1,
SPAG5, CIT, CEP55, TBL1X, PKMYT1, NDC80, SF3A1, SHMT2, RCCD1, CBX5, NUSAP1, FTH1, NCOA3, ANP32B, TOP2A, H2BC17, KIF4A, RUMY2, SMC4, CDV3, IQGAP3, ESPL1, HSPA5, NUDT21, ENPP1,
KIF5B, HNRNPC, CDK1, E2F8, SGO1, SACK1D, VEGFA, NSD2, NDE1, DNMT1, SUN2, KIF2C, UBE2T, HNRNPUL2, CDC25B, H2AZ1, CKS1B, ARHGAP11A, STOM, CENPA, LARS1, PRC1, LBR, SMC1A, HMGB3,
H2AC6, LEO1, MXD3, PIP4K2A, PCLAF, PTTG1, MKI67, H2AZ2, ATF6, DUT, GPSM2, CDCA3, GAS2L3, SLC7A11, SPCS2, ARL6IP1, RSL24D1, AARS1, NUP210, RNF187, TSEN15, CDC20, INCENP, AURKB, ARHGEF39,
CDC25C, BCL2L11, ZFAND1, DEK, BUB1B, CCNA2, FZD4, GOLGA2P7, CAPN2, SF3A3, NUF2, RP11-673C5.1, DBF4, CCNB1, SYTL1, DEPDC1, ERN1, CDCA2, PSRC1, SPTSSA, HYOU1, ASPM, CEBPG, GTPBP2, UBE2C

Gene list: Estrogen-Receptor Mdm2 Inhibition Cdk4 GSE140758 2
Study: GSE140758
